# NFATC2IP

Organism: Homo sapiens
Source: Harmonizome dataset CM4AI KOLF21J CRISPRi Gene Perturbation Atlas
Set type: gene perturbation
Association: gene-gene perturbation associations by differential expression of gene A following perturbation of gene B
Measurement: gene expression by RNA-seq

nuclear factor of activated T-cells, cytoplasmic, calcineurin-dependent 2 interacting protein.  (NCBI Entrez Gene Database, 84901)

Increased expression (273):
LOC124902436, VN1R1, MGAM, HCN2, SLC5A9, MLIP, TBX22, ZNF441, TMEM139, NPPA, FCRL5, SHCBP1L, LEKR1, SFXN3, DUSP10, MUC20, LURAP1L, LTBP2, GJA4, FAM240C, LOC105378220, CPLX1, PLA2G10, SLC22A9, IL33,
UGT1A8, HELLS, FOXA1, IGFL3, LILRA6, TMEM176A, SLC10A5, CD7, CST11, C6orf118, SPOCK2, ZNF492, TMPRSS11D, CYP2E1, FAM90A1, NFAM1, LRRIQ4, BFSP2, LGALS9, CLEC14A, VCX, ITIH6, LVRN, ABCA4, EVPL,
OCSTAMP, CRIP2, CLEC5A, SCNN1G, MUSK, CCT7, KCNIP3, LZTFL1, TRIM77, SFTPB, KIF20A, RPS6KA6, PNLDC1, PTTG2, POFUT3, SELE, MCHR2, TRPC7, ACER1, FIMP1, TBC1D3L, C1QTNF9B, NEURL3, SRPK3, SPATA25,
SMTNL1, EIF2S3B, PHF24, CATSPERH, SPMAP1, CIMAP2, ZC3H11C, CPNE8-AS1, CHCT1, TMEM273, H2BC3, CABCOCO1, SMIM36, CFAP65, KCND1, FAM228A, SLC45A2, RSPH14, SLC2A2, LRIT3, LIX1, CALCA, SCN10A, POLR2J2, EDAR,
CCDC17, PCDHB11, ZNF23, PRRT1, F5, ROPN1, ASIC4, FAM131C, ABHD15, RBM44, CCR9, CCR3, GJD2, SPDYE17, CFAP45, PCDHA7, NR4A3, ZMYND10, VNN2, GCOM1, DGCR6, DUOX2, GML, SLC52A1, APOC4,
ENTPD8, ALOXE3, CLEC18C, MROH9, SERPINB11, HSD17B13, TMEM161A, TMEM150B, DCAF12L2, C22orf15, GP1BB, ITGBL1, MYF6, MRLN, CNTF, ZNF703, DNAH10, ZNF541, FAM219B, PCDH12, ANKS4B, SERPINB8, GAS2L2, LAMB4, ADAM18,
LRRN4, CXorf58, DRC1, ZPBP, CCDC177, CCDC174, LRRC24, EXD1, IGSF10, LOXHD1, ANKRD20A1, FBXO47, GTF2A1L, UTS2B, TPPP2, AGAP2, SDS, CISH, OCA2, AKR7A3, MOS, TMEM132D, CLPSL1, PITX3, MNX1,
AHSG, PFAS, AOC3, ADAM20, MSANTD1, USP17L2, PXT1, RGPD5, TUBAL3, TRPM8, BPIFC, PLGLB2, KRTAP4-9, MEIG1, TECRL, SLFN12L, IL23R, SGCG, TLDC2, RAVER2, WFDC11, C5AR2, PGAM5, CCNG2, OVCH2,
TSNAXIP1, N4BP1, RAD9B, B3GNT2, TEX12, REM2, DRC3, OXTR, TRIM6, UBAP2L, ARHGEF12, SRPK2, YPEL1, PARVB, DCAF1, CUX1, SMAD3, NDST3, UBQLN1, FIRRM, WDR33, SMDT1, SUPT5H, PNMA8A, MEF2A,
TUBB1, MXRA5, SETDB2, GLT6D1, OCIAD2, SGO2, FEZ1, SLC9A1, ABCB7, PTPRZ1, SLC71A2, NOM1, ZNF217, RAD21, CEP135, ZNF417, MAP4K4, GPX7, TMSB15B, ARMC10, C19orf81, IGSF21, UTRN, AMZ1, RNF123,
SCN1A, MLXIP, USP51, STK3, DRAM2, RNF130, ZNF701, GPCPD1, DHX33, INTS2, CLASP1, GSTM3, C6orf62, DST, LSM11, PLXNA1, SNN, ARL2BP, MAPK3, EAF2, RFX3, CACNB2, CREB1

Decreased expression (148):
ABCB4, TPD52L1, ZNF449, JAG2, PARP14, GCC1, MPZ, CPT2, OR2H2, ANKRD37, ACSM1, HYI, HEMK1, YIPF4, RIPK4, OTUD1, SYT13, CASKIN1, RGS20, GDF11, S1PR1, ZNF547, NID2, ZNF892, ARL3,
RAB3C, ARHGEF38, CYSRT1, FOXI3, CACNG2, MAP4K1, NLRP1, KIF19, C2, PARVG, USP6, PI15, PLK5, C1orf87, NT5C1B, OR2A42, HGD, ENPP6, VSTM2A, ARHGAP36, SIX1, GPR162, ALPK2, RPL3L, ZNF610,
OR2A5, PCDHB12, CD86, RXYLT1, FRS3, EFCAB9, NIPAL4, RNF128, SEMG1, SLC13A5, SLC47A1, TCEANC, SMPD2, H4C11, PNMT, RAB36, CCDC175, ADAP2, FAM163A, ACP3, LOC124906010, RMC1, VEGFD, CLPB, NFATC2IP,
SEPTIN1, TIMM10B, SRD5A1, CCDC200, SLC29A1, NOP9, AHCTF1, TYW3, TXK, RARS1, SYNGR2, ARL11, NMRK2, NUDT7, ORC1, ZC3H8, FAM193B, ZNF251, SRSF5, NOAZFP, RABL2B, PCDHB14, H2BC17, PLXNA2, ZNF584,
FAM133A, NES, KIAA1328, SAFB2, PPARGC1B, FOXO4, ACTN2, TMED9, PLAC8L1, UAP1L1, RAB37, DCAF10, BBC3, ESPN, CAPZA2, SYT17, RIPK2, LIN7C, BMP2K, PGLS, MAP3K8, GPR160, TRIM28, FUT2, DSN1,
RRP9, RASGRF2, BABAM1, TRAF4, STAT3, FBXO34, RPL7, WNT5B, ACSL1, ARCN1, NUDT16, EFTUD2, GEM, MAML1, ANKDD1A, XPO6, RACK1, ZRANB2, TDP2, SBNO2, ZNF326, ALOX5, SRI
